Organism: Homo sapiens
Source: Enrichr library RummaGEO DrugPerturbations 2025
Set type: genes differentially expressed after treatment with a drug or compound
Resource: https://rummageo.com/

Up-regulated or higher (1666):
SUSD5, ZNF385B, TENM3, POU3F4, SIM1, AEBP1, CHEK2, LTF, NPBWR2, SLC16A7, SDCBP, RFC3, RPS3A, MATK, PRPS2, ZNF33B, B3GALNT1, TONSL, SLC25A15, DLGAP5, NNT, EVA1C, UBE2E3, ZNF30, BRCA2,
IFNGR1, MATR3, PCDHGA12, NOTCH1, ERBIN, TUBA4A, ATP13A2, PRKG1, OPLAH, ITGAM, TENT2, TTC33, KCTD16, PKNOX1, PTPRU, RBMS1, CDC42EP3, ZNF780A, IL24, POLA1, SLC43A1, RPS6KA1, FNTA, CDK5R1, KIF25,
MED12, MYH6, SMIM11, SLC25A24, CAMKK2, TCHP, CHD9, PGRMC1, SLC16A3, OTUD7A, MIA3, COL4A1, SMARCA1, HPSE, PDZD2, PRDM1, TUBB2B, MCM4, MOSPD1, SLC25A6, ZHX2, WDR72, STK39, IL12RB1, ABCB8,
PABPC4, NOM1, CTAGE1, SFPQ, BGN, NUP85, POC1B, OXGR1, ANKRD28, RRM2, OR51I1, KRT75, PCCA, LRCH3, FGF13, MYZAP, METAP1, NTM, ARHGEF4, NLRP2, TCFL5, TCF7L1, CTDSP2, FARP1, SLC9A7,
CNNM3, RFX3, SLC1A4, WDR54, KLF3, BEX2, SUSD3, BCL2, EXOSC8, RPL27A, LCORL, PRDX4, TSLIG3B, MSH6, SEMA6C, MAFK, B3GLCT, SEMA3B, USP37, NUDT15, SLC52A3, CAPN14, DDX3Y, TMEM65, PPP1R1B,
TRPA1, PTPN14, PROSER1, CGAS, FOXA3, AIF1L, RABL6, RPL11, RAB27B, AP4M1, LMBR1, ZNF718, ZNF704, RAB42, FBXL20, MIDEAS, PLEKHA7, CYP20A1, UBE2D2, CYB561, IPO7, PJA2, GIGYF1, SCIN, TBC1D12,
STPG1, CAMK1, RAB38, LEPROT, TNS3, NXF2, SSX2IP, GCC2, POLR1D, BTN3A3, PRPF38B, MAPT, MCUB, ADAM9, NFATC4, COG6, TTL, NSD2, RET, AFF3, ADGRG6, KAZN, OPRD1, PRRC1, TCP1,
EAPP, ERCC5, MBNL2, CCBE1, SCN4B, TIMELESS, LPGAT1, ARHGAP45, DSC3, DOCK11, AJUBA, AHCYL1, VCX, GUSB, BCLAF1, BSDC1, HS2ST1, ACVRL1, LANCL1, FAM167B, FOXO3, MEX3B, SQOR, TSLIG2, NDRG4,
AP1S2, KCTD12, CFAP73, PRAG1, AMMECR1L, AZIN1, ARHGEF7, ZDHHC20, TRABD2B, SHROOM1, SLTM, ARID1A, EIF2AK2, PLCXD1, CCDC88B, NXPH3, TOMM20, HSD17B11, SRSF4, PM20D2, FAM168B, RAB2A, CYTH3, CCN6, CCSAP,
MOV10, SETDB1, RPL28, MAL2, SHOC1, CFH, AK5, SOX4, KMT2E, VIPR2, MAP3K6, ANKRD9, INSL4, MSL3, CTDSP1, MIS18A, GRAMD1C, PTK7, VAMP8, CLSPN, STK32B, ERAP1, HSD17B8, CMKLR2, NSMF,
SLC38A1, LY6K, ANKRD44, TMBIM1, CENPL, CMBL, ACOD1, MACO1, C2orf69, TMEM140, SELENON, FMR1, CLIP2, C1QTNF4, TMEM167B, USP33, VEZF1, PHIP, ACSS2, PSIP1, SPTBN2, SPRR1A, CHRNA3, TEX30, RPS14,
STMN1, CCDC71L, SELENBP1, KCNK6, KMT2C, PLP2, XIAP, CDC7, DCLK3, FBXO5, RLIM, RFPL4AL1, KLF5, SEMA3G, ATP5PO, SUDS3, RPLP0, CDH13, PTPN7, TCEAL7, HSPA4, BUB1B, PITPNM2, UBE2M, GNG3,
KIF20A, OGFRL1, CAPN13, ADAM33, CREB3L2, CYBRD1, RBM33, KIF5A, NTRK3, JRK, LTN1, RAI1, ADAP2, LSM14A, GLCCI1, DOCK9, BMP4, SELENOI, DENND2A, USP8, ITGB4, XRCC5, MTMR9, PANX2, DUT,
CFAP36, NEDD9, CYP1A1, ZNF716, PAMR1, GGT1, CLIC2, C21orf91, CARD16, AGXT, HCLS1, KCTD7, STRIP1, CSPG4, AHI1, TRAPPC6B, MTR, SH3BGRL2, CDA, SALL4, PRPF8, COL11A1, UBLCP1, CELSR2, NAALAD2,
TMEM91, SYAP1, MCF2L, SCARF1, KRT17, E2F2, UNC50, RPS27A, MEX3D, PKD1, CUL4B, RSBN1, EZR, MEIS2, RPS3, IGDCC4, MRPL30, R3HDM2, CMPK2, IL1R1, SGSM1, SMC1A, FOXD2, MOB4, KIF15,
CYP4F3, CLIC3, COIL, RAD21, ASPM, GPR137C, GGT5, EIF4G3, SLC9D1, MAP3K5, YWHAQ, SP2, ZNF571, QRSL1, SF3B1, HNRNPA3, FBXO21, P4HA2, ITSN1, CTPS2, DCTN2, DAAM2, USP1, THAP9, NEURL1B,
KCNC4, CCDC152, LAMP2, LRRC37A2, FIGN, WASF2, CHD7, NKAIN4, FAHD2A, TRIM13, PACS1, TMBIM4, ZDHHC14, DZIP1, TUBGCP3, EIF1AX, CBX2, DNMT1, FREM2, PHKA2, PAGE4, ADGRG2, RPL5, PPP1CB, SCCPDH,
GTF2IRD1, EWSR1, RNASEH1, TCEA1, C4A, GORASP2, FAM133A, ELF3, MPHOSPH9, CDH5, MYBL2, MTF2, DCT, INPP5D, CACNA2D4, DDX42, RNF149, CKAP2, CORO1A, C1QTNF2, PLEKHJ1, KIDINS220, TMPRSS3, RXRA, NAV2,
DOCK1, BARD1, GBP2, RPL19, UHRF1, KLF12, CLIC4, CSF1, TBL1X, RNF144A, FGF21, PHF10, FBXL17, APOL3, KLHL5, RBBP7, UGGT2, ARF6, FAM193A, MYO1B, ADAMTS7, FOXO1, PLCB2, AGAP3, GCNT2,
CIAO1, KRT8, ZBED6, CAND1, LRRC3, AJM1, DUSP16, RHEB, LRRC45, MTARC1, ARID3A, CCNA1, SLC7A1, MINDY2, GAGE12F, MTCL1, SHH, CD3D, CDCA4, SRSF6, MSTN, CMTM3, RORC, ZNF675, F13A1,
BRIP1, HID1, SPATA31C2, KIAA1614, LAMC2, TCN2, PPIP5K2, AKAP5, MAP1B, MLXIP, WIPF1, RPL36, RBMS3, ARMCX3, ARID3B, EIF2AK3, RB1, RUNX3, EPB41L3, CDR2L, UBA2, EBPL, CD70, KRTAP3-1, ANKRD10,
RCAN3, LBR, BIVM, RASGRP2, HEBP2, SCUBE2, S100PBP, TBPL1, TRIM47, POLD3, RAPGEF6, KDM1A, TRAM1, COPG1, ADAMTS10, PWWP2B, XPO1, CDKN2C, GLI2, LRRC40, ACTR1B, SESN2, SMARCC2, BACH2, RAP1GAP,
PI4K2B, CYRIA, USP21, WDPCP, RCC1, ACAP3, SPEG, VSIG2, RMND5A, PARP10, RPL7, ASDURF, CX3CL1, RHOB, PPP2CA, PKP3, ZNF300, FTCD, NONO, PPP1R16B, MSH2, SOD1, AMOTL2, XKR5, ITGBL1,
FHL2, KATNAL1, GLT8D2, C18orf63, KCNH2, RPS6KA3, ADAM12, UAP1L1, TMPRSS15, RPL32, SOS1, NCBP3, STX7, INHBA, GALNT14, RDH10, BTBD3, NCAPD3, HIBADH, NTN4, SKIDA1, DBF4, CIB2, PDCD2, PDS5B,
CLCN4, DNAJC21, NHSL3, HJURP, TMEM44, MAGT1, RPL12, RNF157, FAM124A, TMED7, NRBP1, ADAM11, OLA1, ACTN3, PRKAR2B, DOCK7, LMO4, ZNF469, EZH2, MAP7D1, GOLGA8N, TNFSF12, NUSAP1, GRB7, HMGXB4,
RCC2, PRTFDC1, POU2F2, RAB34, IL17D, STAC, ESPL1, ABCC4, MNS1, CDO1, PWWP3A, MED30, KNL1, LGALS3BP, NASP, JPH1, EEF1AKMT4-ECE2, SNRNP200, SPC25, SYTL1, RNF130, NCOA6, ANKDD1A, RFC5, SRGN,
COL4A4, SERPINB5, TECPR1, GP6, RAD50, LIMCH1, LNX1, CD55, USP24, TLL1, GPD2, YWHAB, DONSON, BTG3, MCAM, KLHL13, DNAH2, ZMYND8, MRPL38, C5orf24, PTRHD1, NCAPH, TRIM58, EMID1, CA12,
NDRG3, ZNF404, BCL11B, LFNG, MSLN, PDHA1, PTPN12, NUB1, COL6A3, CCDC8, SARS2, DOC2B, MRPS9, EIF2B4, IL17RB, SIKE1, LGR4, DRAM2, THY1, NMRK2, RIN2, SH3TC1, RPP25, NLRP4, NFIB,
CMPK1, NRAS, PTGER4, WBP4, SEMA4C, NXF2B, NALF1, CTHRC1, F2RL1, HACE1, GLS2, TRPV4, VWDE, EEF1AKMT2, PELI1, TNF, DHX57, GPR63, KIAA1143, SEPTIN2, SCYL3, MXRA8, RPS16, P2RY2, HBE1,
CAMK4, HMGN2, CCT8, WDR5, ADAMTSL4, UNC13D, SOD3, C12orf57, RBM7, WTIP, RRAD, CBX5, ABI2, PLK4, NAP1L3, ITM2B, CCDC112, CDC5L, TIPRL, SHMT1, FSTL1, TANGO2, RNASEH2B, SGO2, SLC15A3,
ZNF566, LGALS3, B3GNT5, RPL21, TNS1, NDC1, PEF1, DNMT3A, BMF, LPAR5, LRIG2, PCDH9, GULP1, KLK1, UGDH, CAPN6, CEP152, IL11, SH3RF3, TMEM50A, NAMPT, NAXD, NELFB, CCT4, ANGPTL2,
SOCS6, NDUFAB1, KIF21A, PRRG4, SAMD4B, ZNF839, BEGAIN, MLPH, HSD11B1, NCAPG, MBTD1, MARCHF3, CFAP126, PLCE1, ARHGEF33, COG3, TEKT2, TRIM33, SETDB2, RAB20, PEAR1, SNX33, FRRS1L, NDFIP2, DYRK2,
IL20RA, INAVA, RHBDL3, GABRR1, TBX22, FAM81A, MGAT5, NOG, AMPH, EEF1A2, RBL1, GPR180, KDELR2, SLC18B1, AHDC1, FOSL2, TFPI, DAND5, ATP11A, PRR36, CHAMP1, IFNAR1, LRRC15, HIP1, TTBK1,
NCF2, SLC25A3, PIP5KL1, PDCD1, EFNA5, JMY, TRIB1, CYP24A1, REV1, DNAJC6, CEP120, HNRNPU, ZNF512, ABCG1, IL6, CARS2, ADGRF5, VASH2, HR, CDC16, CALHM2, ZNF629, LRRCC1, RBM15, MPHOSPH8,
GLIS1, CPLANE1, HECTD3, FBXO32, POLK, LOXL3, ABCA7, OAS3, MSRB3, SLC7A10, RPL26, SH3RF2, LIMS1, DYNC2LI1, SLITRK2, EBF3, NUP58, MAP3K7CL, ERBB3, FAAH2, CSGALNACT2, LEMD3, DCTN1, MELTF, KLF11,
STIL, KIF3C, TMCO6, FBN1, IFI30, FEM1B, SPAG17, RBBP4, AXIN2, FLRT3, TMEM255A, CITED2, DENND2C, CRTAC1, HNRNPR, NXPH2, NCKAP1, PRKDC, ABCB9, TGFBR3, ARHGEF1, SCARF2, ADAM15, DMBT1, EPB41L5,
DPYSL2, ARHGEF10L, MMP2, RPS12, STRA6, LOXL2, ELMOD2, B3GNT3, GK5, SNX6, MON2, LNPK, PTN, USP12, VXN, PTPRN, CACNG6, IGF2BP1, ARGLU1, SMAD5, MAOA, GALNT6, ZNF428, RPL10A, GART,
SLC5A3, HINT3, MND1, HDAC2, TGDS, MOB1A, TTC21B, CELF2, MPO, RPS15A, LCK, NR3C1, ID4, LRRC37B, BMP6, ATOH8, PLPP2, IER5L, GPR22, IL32, DHFR, HDAC3, HEY1, NOL4L, FSD1,
WDR62, PLEKHO1, ZNF212, UTRN, PLEKHA2, ATP2B1, STK17B, LRIG1, EEF1D, SPAST, ZNF282, GFY, NBAS, RTL10, HAPLN1, HMGB3, PKN1, ABCA4, MLLT6, KCMF1, RPS7, TOP2A, PPT1, DAB2, RNF213,
TTC3, CEBPG, STAT5A, TRIM28, ERLIN2, MRPL42, MTUS1, LATS2, SLC10A4, ZC2HC1A, FCGRT, ARRDC2, FBXL7, GAP43, SOCS4, PCBD2, DMXL1, USP22, SBSN, KIF11, ANP32E, RNASE12, TCERG1L, RPS6, IFT38,
SFI1, ACP5, CNTNAP1, NBEA, FBXO11, TNFRSF9, MAP3K20, SYCP2, COL16A1, AKR7A2, ETFB, ENO1, DNAJC3, UTP18, NOP53, SPECC1, EIF3K, SUPT16H, DNMT3B, ADNP2, PPM1G, SAMD5, GAS6, LMNB2, RGCC,
NACA, PLIN4, MZT1, SUN1, RAP2A, NCAM1, PDE5A, FGFR1, CDKN1B, EIF3A, NEDD1, PI4KA, LTBP1, ARC, PXDN, FCMR, HIVEP3, FYTTD1, RBMS2, GJA4, MMP24, RADX, LGR5, RBMX, VPS13B,
COL1A1, TLCD2, ZNF511, SLC12A2, GNA13, LLGL2, FILIP1, LRRC49, CFAP221, REPS1, TRDMT1, PDCL3, ZNF354C, ZBTB46, FNDC5, DTL, SANBR, NUCKS1, SLC18A2, VAMP5, CD99, SEC14L1, PLCD1, CYTH4, IRF2BP2,
MAST2, CEBPZOS, HDAC8, WEE1, GNB1, TMEM39B, RPL15, LMNB1, ZNF420, SEPTIN8, INTS6, EVI2B, PRKAA1, TMEM255B, LPL, TMPO, OFD1, LMTK3, MOXD1, GALNT5, VGLL2, RPS13, SIGLEC14, MKI67, SP3,
TNFRSF11B, NHS, RAB11FIP4, TMEM237, TMEM50B, TSPAN13, ZNF436, SERTAD2, CDT1, APOL1, ZBTB8B, GPC6, DHDDS, PCYOX1, GPS1, HADHA, STXBP2, ZNF519, PMCH, KCNAB2, CEP192, DNAJC10, HNRNPA1, TTLL4, ZNF664,
SNAI2, PRSS55, DCAF17, IQGAP2, PLPBP, CORO7-PAM16, KCNIP3, PTPRF, FBXL3, ZNF546, HSD17B1, CSF2RB, TM4SF1, MRPS6, HDLBP, SVBP, CPNE3, IFT81, RPL3, ULK2, TFDP1, EPAS1, ZFP14, DENND1B, KIF2C,
FGF11, ABHD13, PALM3, PDIK1L, GATAD1, DESI2, ADAMTS20, CXXC5, GPR132, DNPEP, NXF3, CTSF, SHISAL1, B3GALT1, APPL2, PSRC1, TXNIP, HMGCLL1, ATAD2, RCOR2, SNAI1, SLC25A40, MYCBP2, CEP85, LRRC75A,
SNRNP48, SPTAN1, LNX2, UBA7, MCM7, PXMP4, ZNF91, MRGPRF, RAD54L, BIRC7, MAD2L1, MDH1, KANK1, CSNK1G3, VTA1, FAM20C, COL12A1, SCAF4, HSPG2, LYRM7, LONP1, NEURL1, SCRIB, SMOC1, KLF7,
KDM4A, COPG2, MINDY1, RAC2, PXMP2, CHSY3, ALKBH4, GMFG, PRPF6, ICAM1, DPYD, NAP1L1, CYB5R5, SH2B2, NAV1, DAGLB, NUDT4, ZNF525, CCDC28B, DOCK5, F3, WWC1, PDGFRA, DHRS7C, HDAC1,
PURA, TOR3A, THRB, FUT1, STRN, WDR76, JMJD6, BUB1, BIN1, CTBP2, HTATSF1, PATJ, NAB1, NUDC, DNAJB4, CYP26B1, VWA8, MMP14, HSPH1, SSC4D, ZDHHC15, AFDN, SIRT1, EIF4B, NSD3,
EEF2, NR5A2, KIAA1217, RAPGEF5, EIF3F, CDH24, PCOLCE, TUB, PLA2R1, SYF2, TMT1A, GPSM2, RPL13A, ZKSCAN1, TOP1MT, LAYN, ARSK, CHML, IRF8, ETF1, HSPD1, CDC50A, MTHFD1L, TUBA3C, RER1,
AGR2, CS, ACSL5, TMEM204, YTHDF3, XAGE2, SPNS1, STARD13, UPF3A, RPL31, DPYSL3, NOD2, AOC1, ZNF638, CTDSPL2, PCDHB14, ZNF660, ARHGAP24, ATAD2B, PKMYT1, GFPT2, RNF103, HMGB2, STX11, DOT1L,
ABLIM3, PLAC8, DENND6B, SND1, KPNA3, AGPS, CRABP2, KRT84, AKR1A1, SPRYD7, ASAP3, HAUS5, TEX261, TMPRSS6, DNAH11, TNFRSF14, B4GALNT3, RAVER2, PCLAF, ELOVL6, KANSL3, MED4, IL10RB, RPL34, PWWP2A,
PHF8, TM9SF2, DSCC1, TRIM29, ABTB1, SEPTIN9, MCM3, SMARCD2, RPL8, CDCA7L, DDX39A, RNF43, SHFL, PRKRA, UBE2V2, PHGDH, MAP3K1, ALMS1, ENO3, CEACAM6, CEP131, MOSPD2, MTG1, SIX2, PRKD3,
PADI4, SLC26A2, PARP4, CREB1, GADD45G, CDCA7, ZIM3, WDR33, TTC39B, POGLUT2, DSE, PGAP2, KISS1, NTRK1, C1orf198, ROS1, GAGE12G, SH3GLB1, SPSB4, CLMP, SMC4, SESTD1, RPS8, MAPK9, FOLH1,
RHOQ, NES, WASHC4, S1PR1, GALNT11, CD7, NUP50, SUZ12, RAB32, DHRS2, IFNAR2, FCHO1, ZMYM2, ZNF730, RHBDL2, APOC1, MARCHF7, SLC14A1, SARDH, PPP1R1C, ADAMTS2, PARM1, CLTCL1, CCDC138, ETV1,
SEPTIN6, ZNF608, CLSTN1, RIMBP2, NUMA1, PPM1F, GNG4, CD109, TOX3, SPON2, SKIC3, ARID5A, SWAP70, CSRP3, MFSD6, BRD8, TPP2, SAPCD2, CLPX, DIS3, FAM184A, C6orf132, RUNX1, ALDH1L2, ZMIZ1,
TGFB2, CD164, NRBP2, TIAM2, RPS5, DR1, ICMT, CACNA1H, NAALADL1, CASP1, OR51B5, SMARCB1, EPB41L2, PHF20, JPT1, DCBLD1, NFYC, GPRC5C, SON, CLN3, TMEM214, IFIH1, SPRED2, TRIL, VASH1,
SHC2, CHAF1B, PSMC5, FSTL4, EIF4G2, ADAM17, HMGB1, KLHL26, CCDC88A, SLC30A2, OR51B4, RYR1, EIF3E, MMD, IL18, RNF115, MAN1A1, TSC22D1, NRXN2, ADGRL1, GFPT1, RAB9A, USP48, SOCS5, RCN3,
BIK, CYP2S1, CXCL14, PTGFR, EXO1, YAP1, CAMK1D, HUNK, S100A6, ESD, HSP90AA1, ANKRD36, ANKRD30B, SPAG16, RPL35A, RENBP, SSC5D, PDZD7, QKI, LRRC20, PGM3, POLR1B, GRAMD1A, ABCB7, FZD4,
SOX2, SAMHD1, PDGFRB, WASHC5, PEDS1, UBL3, RPS6KA6, SNX14, IL3RA, CERS6, HNRNPH1, CNTNAP2, SPTBN1, AGO4, EIF3I, SLC39A11, KANK2, UPF3B, RBM23, B4GALNT1, RANBP2, OVGP1, SAP130, AGAP2, GAS2L3,
ARHGEF19, MAP3K4, DOK5, PITX1, LDLRAD4, VPS26C, FNDC3A, GABPA, ARMCX1, NKX6-1, POGZ, BRI3BP, STK31, ZFP82, PABPC1, FAM161A, KIF4A, RPL22L1, CAB39L, CHST6, ZFHX4, SORCS1, HMMR, TTC28, DOK4,
CASP8AP2, SPOCK1, PSPC1, NDUFS1, ZDHHC18, FAT4, CKAP2L, RALGPS2, RPL4, PHC2, PTGER2, FBF1, KCNN4, NUDT21, SCEL, SAP30BP, TPO, DUSP10, ARPP19, PAQR8, CDK7, IRS1, PTP4A2, TIMCC, SACS,
NR1D2, SCN2B, SUPT20H, IPO5, ZNF84, MISP, PDIA4, SPATA18, SDC3, UXT, MGAT4A, PECR, TSPOAP1, CBLN2, CYP27C1, YTHDF2, HDAC9, FARP2, ING1, UBXN2A, TMEM200C, LIMS3, ACSL3, NREP, ZNF260,
LRRC58, PLEKHA6, EML6, NEMP1, GRB14, HS1BP3, CGNL1, POU2AF2, SUGP1, SMCHD1, ADGRV1, ARSI, OAS2, EIF3C, FMNL1, PDLIM2, MYL2, SULT1A1, IL2RB, RANBP3L, ZNF283, GABRG3, NRIP1, ZBED1, MS4A15,
DMRT1, TAF1B, CCDC74A, ASS1, ZBTB42, PREX1, LPAR4, SPEF2, STMN3, FAF1, SART3, COL4A2, PHETA1, DCP2, CERK, IFNLR1, TSPAN7, TMTC4, FAM221A, SMIM35, NECAB1, CNOT11, TTC39A, RCBTB1, TMUB1,
PKP4, TBC1D8, SPAG9, STK24, TPT1, PID1, MGMT, KLF8, TNFAIP2, BTF3L4, DCAF12L1, SLC38A4, PPL, SYPL1, TBC1D4, SRR

Down-regulated or lower (1395):
FBH1, NEK10, SPATS2, SLC24A1, PACC1, VPS4A, MYCBP, ADAMTS6, DDI2, SLC46A1, HOXA3, LSG1, PSPH, WDR1, CHST15, RPL10L, NHP2, PPP1R3C, SPTLC1, PPFIBP1, TIMM21, SPOCK2, SPRYD4, ACHE, AP2M1,
SELPLG, MED19, MBD1, TENT4B, MRPS23, GREB1, DARS1, RNF7, CADM1, ANKRD11, LYZL6, SMIM10L1, APOBEC3C, DAB2IP, OVCA2, MOB1B, FIBCD1, TIMM8A, PTGES2, POLE3, IDH3A, BRK1, LDHB, ARHGDIB, BCL2L1,
KRTAP2-3, SUN3, COLEC12, AGPAT1, IPO8, PSAT1, ARPIN-AP3S2, GUCY1B1, OSBP2, THBS1, CIAPIN1, APOBEC3H, ASH1L, MRPL49, OLAH, PSMA4, ZNF835, MAPRE1, ZYX, FKRP, FLNB, SKIC8, NFAT5, SEC24C, AOPEP,
PYURF, SHC1, ZFP91, MBTPS1, ERC1, POLDIP2, CLDN11, TAF13, ERI2, ZNF641, VCP, MSMO1, TIMM29, MARCHF4, NECTIN1, DCP1A, NINJ1, SLC2A6, MRPL43, DDIAS, ST6GALNAC5, RNF212, SUPV3L1, ITIH1, CCDC25,
SPPL2A, QSOX1, CDHR1, NANS, PRKCQ, TOR1B, PEAK1, DHTKD1, TSPAN10, EIF5AL1, TRMT10C, CARD16, QRICH1, HAMP, NUP93, DLG5, FOXK1, EMC4, RASGRF1, SS18, AASS, NEDD4L, BCAR3, HEYL, ECPAS,
THUMPD3, LYRM1, EIF2B2, ABCF1, PHLPP2, PYDC1, DUSP7, EFTUD2, ATXN1L, BRINP2, BICD1, USP5, FEN1, ACTN1, ULBP2, C5orf46, MRPL16, WDR82, PNMA1, ARK2N, BYSL, NSD1, SINHCAF, PPME1, MRPL47,
UNC13A, MIURF, ZSWIM8, POP5, TPM2, ITPR2, ADAMTSL1, MGME1, RTCB, DNAJC13, GPR87, KCNQ3, LRRC8A, GRPEL1, RHOJ, EHHADH, NOP16, RAB29, EXT2, POC1A, DDX24, DSPP, NXPE3, MIGA2, GLMN,
SIGMAR1, RUVBL1, LORICRIN, GBE1, ARHGAP18, ERGIC2, ABCA3, ESCO2, BLTP2, HMOX2, ALDH1B1, PARL, FOCAD, CT45A1, ETV5, FUNDC2, NLRP3, KPNA7, MTERF3, MICA, SLC41A1, CCDC90B, SOX8, USP14, MAPKBP1,
FAHD1, USP38, TNFSF8, BRMS1L, SDAD1, ACAD11, RAB18, GPC1, IFI44, RIGI, GTF3C6, SNX30, TM9SF4, PCDHB11, DOK3, NFIX, NUTF2, ARHGAP1, COL1A2, TSPAN3, ANKRD42, PGLYRP1, ZDHHC3, ZKSCAN8, MRPS17,
TIGD7, FAM246C, FMN1, MLLT3, SLC30A9, EGFL7, DCAF1, RASSF8, MPV17L2, POLR3A, GSTT4, PCNP, YPEL4, BTLA, ACCS, CCDC86, PODXL, PANX1, TRIAP1, PRKACB, KCND3, ITPK1, TLR3, MLC1, FAH,
COA3, CHL1, IARS1, ATP6V1D, PWP2, CHST4, ZBTB47, RTL8A, MRPS35, ZNF462, RPUSD1, LSM3, POLR3H, COPS2, RIN1, BCL2L13, SS18L2, FABP5, SDHC, CNDP2, NARS1, NME1, CDYL2, MON1B, L3MBTL4,
EPHB1, HIF1AN, SLX4, EIF2B1, PSMB7, FREY1, PPP1R27, SHISA5, NRAS, KDM4B, IRAK1, MRPL40, FLYWCH1, H2AC19, TMEM243, BTN2A1, AKR1B10, AP3B2, DNAJB11, GHITM, LRATD1, PRNP, NEIL2, SLC9C2, PRPF4,
EID2B, MLLT11, NFE2L1, CEBPE, NKD2, SLC35B1, SLC39A6, ERG28, PTPRM, PKP2, EPDR1, ISG20L2, ARCN1, SDSL, NXF1, FPGS, GRIK3, TMEM41A, SACM1L, PPP1R11, MALT1, ABR, UNC45A, MESD, PGAM4,
EPB41L4A, TMEM126A, DLGAP3, PHLDB2, UQCC5, NUDT2, DNPEP, HELZ, CHSY1, DHCR24, TTC9, STAT4, CAMK2N2, AEN, BFSP1, RMDN3, TXNRD1, RBM38, ZBTB20, GABARAPL2, ARFGAP1, TAF3, MAGEA12, H2BC11, SYK,
TM2D3, UMPS, FKBP10, ARRB1, SPCS1, HRNR, NLN, COPS7A, RINT1, PPY, SELENOT, CCT3, GOLGA4, CTNNB1, PAPLN, INO80C, SOAT1, PKDCC, KIN, PCED1A, RAPGEF2, ETFA, RITA1, SAR1A, UFSP1,
TTPAL, FAM131A, APTX, MEMO1, GLE1, SH3BP5L, DDB1, IL20RB, EVA1A, ADIPOR1, OPCML, BTG2, SCD, ADIPOR2, ANKRD34A, NTNG2, MRPL30, ABL2, CORO1C, PDE12, H2BC4, LYSMD4, C1S, ACOT4, MEAK7,
EXTL3, SCARB1, SEC13, SERPINB7, PTPRJ, TIMM23, KIF1A, IPPK, DERL2, INSC, BMAL2, CENPB, RDH11, ADAT1, ASTN1, BCDIN3D, DUSP22, MC1R, ZBED11, SRPK2, CCNB3, MEGF11, MDGA1, SPINK8, SUSD1,
NECTIN4, HBEGF, PRSS51, DHX16, COMMD4, ZNF275, NF2, RUMY4, FAM162A, SMG5, VPS25, PTAFR, TEX50, STAT3, SNCB, KRT7, SLC10A3, HIF1A, MAPKAP1, CLIC1, CMAS, NIP7, TRIM35, LPXN, KSR2,
CYB561A3, PRR3, CEACAM1, SFMBT2, SOBP, TAS1R3, LOC107987479, EAF1, DPM2, ALAS1, TGM2, MRPS11, KCNH8, GPR158, CDK2AP1, AP3M1, ACSM6, B4GALT6, SOAT2, DAW1, NXNL2, FCF1, KPNA1, BCAT1, SDHA,
HSPA5, TMEM131L, ZNF219, DNMBP, RAP2B, CCDC51, PRSS8, SLCO2A1, FGF12, GASK1B, PRPF19, DYNLL2, KCNU1, ARLN, RUNX1T1, SNRPC, API5, NLK, BEST3, PLIN4, RABGAP1, TRPM6, DBNL, NKIRAS2, KCNIP1,
JKAMP, PPFIA1, SMIM29, FRMD6, IGF1R, NSDHL, KLHL18, UBASH3B, TNXB, SLC35C1, EPG5, FECH, ANAPC16, LSM5, SFXN1, FAM217A, IMP4, H2BC5, SPRY3, SYNJ2, DCTN6, POLGARF, MAGEA2B, KIAA1549L, KARS1,
MDM2, EPPIN, TIMMDC1, IST1, PLCL2, SEPHS2, PAPPA, TUFT1, KCTD4, TIMP1, GABBR2, ADGRL2, B3GAT1, PAX2, QPRT, MYH15, ATP10D, LTBP3, GOLT1B, AZIN2, ARIH2, TRPT1, PLAU, FKBP15, MYH16,
TRUB1, PINX1, DENND5B, LRRFIP2, TENM4, ZNG1E, ZNF385A, ATP11B, WDR59, CRYBB1, MTPN, M6PR, CREB3L4, POFUT2, TYMS, ARHGAP22, GCAT, GTF2F2, TMEM43, SLC25A44, DNAJA1, CHURC1-FNTB, DBNDD1, SMIM24, COX15,
ZBTB3, SULT1B1, PDLIM1, COL13A1, MRPL50, SUSD6, AIFM2, GBA1, TP53I3, IKBIP, NHERF1, ANGPT4, PHF1, MAN2A2, ANXA2, UBL4A, ZNF334, CREM, TMED4, KANK3, RNF40, ULK3, COPB2, EMILIN1, POLR2G,
IFT27, MYOF, VPS41, XYLT1, H2BC21, ELP3, PEA15, SMIM10L2B, DCUN1D5, FARS2, DHX34, TSPAN18, POLR2H, RUNDC1, CDR2, RAB5A, ZHX1, TPST1, NCR3LG1, FLNC, URM1, TMEM245, ARF3, SNAPC5, RPL39L,
MANF, WBP1L, ISCA1, MAGI1, TM4SF19, STX6, MYH2, MSANTD3, AREG, CHCHD4, KCNK3, GNS, TFG, MAGOHB, FAM120A, TEX10, SLC50A1, TIMM10, PTCHD4, CNPY3, EGFR, NTN1, GNGT2, C8orf34, ZC3HC1,
GNAQ, ETNK1, HIRA, GTF2IRD2B, ITGA2, PDF, CENPN, DNAH5, HSD3B2, DIS3L2, SERPINE2, TRUB2, ABL1, PVR, TIMM8B, ITGA6, GNL3L, PCDH7, FBXL13, FURIN, KIRREL1, FTH1, RBPMS2, ASAP2, PSMC1,
ZFAND3, TRIM49, NQO1, CCNK, POLR2B, CTSL, DTD1, ANO3, BTRC, BORCS8, TNFRSF10B, VEPH1, PVALB, PLEK2, PTPN3, MAGEA1, NOP10, EIF4E, CNKSR3, COA4, BLOC1S2, CD82, ENTPD2, ARFIP2, MRPL13,
SMTN, PTGR2, UNKL, RFX7, SIRPA, TMEM208, EPM2AIP1, C16orf82, CNTN1, CGB8, PSMA3, PSMD1, MSTO1, FN1, TMEM120B, ZNRD2, SPOP, RORA, ANXA7, GPRC5D, ASRGL1, SENP2, CCDC80, RIOX2, SNU13,
ALCAM, TBC1D24, SLX9, MUC1, MAGEB2, CNTNAP4, GSK3B, ELP6, SHISA9, MYEOV, AADAT, RRP9, TAGLN, USB1, ZMIZ2, ATP5F1A, NCBP2, CST5, MUSK, H2BC12, TBX3, MAGEA4, PPP4R2, PLOD2, MCCC1,
ATP1B3, DCBLD2, SFTPA2, TOR1A, HMBOX1, TXN2, SEC31A, TSPEAR, DNAI3, PCLO, CALCOCO2, FAM3A, PTK2B, C18orf32, ERP44, AAGAB, MRPL15, TAS2R19, GDE1, VIPAS39, KDELR2, ACOX3, ATP6V0D1, HOXB9, ACOT2,
KIF13B, RIMS2, XPC, FASN, BEND7, ETV4, TRIM56, PDE3B, ISCA2, CSTB, CPEB4, KRABD4, EIF4G1, DNAJB6, MAP2K1, CLTB, MASTL, CCN2, AP1G1, PSMD7, RUFY2, SLC71A2, KDM2A, MICAL3, TADA3,
ZNHIT2, OXSR1, EPCIP, PANK2, RIMOC1, CYB5D2, PRICKLE2, LHX3, EHD1, EIF2B5, VPS33B, POLR3K, EARS2, B4GALT3, LCTL, PLXNA2, WARS1, MGST1, TNNC1, TRHDE, DCUN1D3, SELENOH, NRG1, SNX10, GFAP,
PTRH1, RTL9, CORO2A, SERTAD1, RPP38, ARHGEF11, SLC7A6, MDGA2, OLFML3, ABCF3, ZMYND11, LRRC53, TGOLN2, GTF2E1, NPAS3, PGAP4, SARAF, CCND2, RGS20, MLF2, SETD3, SERPINE1, THSD1, SLC16A12, FAM120AOS,
GOLGA2, TMEM186, G3BP2, IGF2BP2, SVIP, GOLIM4, ARPC4-TTLL3, CHST13, NFASC, RECQL, MCC, LSM2, ACTR1A, ANGPTL1, CNFN, LAMB1, TRIM26, CNTNAP5, CDPF1, CRELD1, NCEH1, CMIP, MGAM, C11orf71, HYOU1,
KIF1C, PGM5, TMEM40, PLEKHG4B, NLRX1, TMEM158, SMG8, KCNMB3, ZNF654, HHAT, PDE2A, BBLN, ACP7, MLXIPL, DDAH1, CCNQ, PFKFB3, PRSS12, GLTP, CFAP95, MAFF, CD163L1, PAPPA2, FOXM1, C3AR1,
NSF, PDE9A, CD44, TRAPPC1, UBE2Z, ADAM19, CDH11, PDCD6IP, KDM4E, TMEM45A, PAK1IP1, FBXO6, GOT2, VBP1, POGLUT1, CUEDC1, PARP3, HGFAC, BHLHE40, MYEF2, CALN1, HSBP1, OGFOD1, REG1B, INTS9,
NKX2-5, ANP32B, GDI2, ATN1, HCK, TMEM115, H3C7, FRMD4A, SPNS3, MGRN1, GSDMA, POLR3GL, GCSH, SCN3B, PLAGL2, MFN1, ALDH18A1, TBC1D23, GANAB, DNAJC18, DUSP14, KCNB2, ATF7-NPFF, SLIT3, SP140,
DUSP11, GSDME, PNPLA3, PDGFB, MACROH2A2, MED27, KCNMA1, ARFGAP2, ADGRL3, MTCH1, RTN1, TSPAN17, LEPROTL1, MAPK13, NLRP1, TET2, KLHDC4, PHEX, CA2, AK1, LEFTY2, CHRNB1, SET, SHANK1, CD274,
MFAP3L, IL21R, GARIN1B, ATP6V0A1, AARS1, ALG8, DHX38, DERA, MINDY3, CLSTN2, SLC49A4, VOPP1, H2AC6, S1PR3, ADAR, FRS2, CHGB, RSPRY1, GLG1, ASCC1, PLEKHG4, TMED10, LAMA2, CYB5R1, OSBPL11,
COLQ, VAC14, QPCTL, KIAA1191, TMEM179B, EIF5A2, DNASE1L1, TMEM231, FLVCR1, BPNT1, ZNF35, USP32, H1-2, UBR1, TNFRSF21, PSMF1, H2AC11, ATF6, CALB2, USP6NL, THNSL1, ARL8B, PNPO, SHB, TXNL1,
RGS5, CHIC1, TPI1, CLTA, GNA15, PDE6C, HSPA14, FDFT1, OSGIN1, DPAGT1, TCTA, PLXNB3, MEA1, SMIM30, NSRP1, LDLR, DUSP5, ADISSP, ACO2, VDR, FEZ2, ICOSLG, PLA2G15, TMEM238L, MOGAT2,
H4C15, SLC2A10, PPT2, KCTD11, MRPL46, VGF, SCN2A, LZTS3, APOL2, SLC39A7, GAN, TMX2, BCAP31, KCNH5, TRIM21, EIF2S1, COL15A1, BTC, GPX1, MAP3K13, ZNF658, MIX23, INTS14, PRPF18, SYP,
RAD51C, EEPD1, PPID, CERS1, PSMD2, UTP3, DVL3, LONP2, KRT34, BAIAP2L1, DGKA, TARS3, LDHA, MTHFD2L, CAMK2G, XRCC6, RAMAC, SLC25A4, TOMM22, SLC5A5, SLC18A3, KAT2B, LAMA1, SNRPA1, COL17A1,
DNAH1, ANKRD1, TSPAN1, HSPA1L, SECISBP2, SCAND3, DZIP3, MED12, TIMM22, MAGEA6, FRMD5, BTN3A3, TPCN1, SELENOS, DNAJC7, CTCFL, RGS18, ZMAT3, IP6K2, PRCP, RAB14, ECM1, MAP2K3, FBXO22, SLC25A38,
TASOR2, SEL1L, HYAL3, SLC2A1, FKBPL, SLC8A1, TMEM138, GADD45GIP1, METTL16, G6PC3, EFR3B, IDI1, RSU1, CYGB, EFL1, SRGAP2, TSPAN14, FCHSD2, PHB1, ACTR8, ZBTB11, ANGPTL4, RIMS1, INHBC, FLG,
TATDN2, UBQLN1, NGRN, DNAJC30, DHCR7, PLRG1, RFK, ASB6, REST, KCNA2, EEF2KMT, AREL1, PTX3, IFT46, RGS16, YARS2, SLC23A1, MICU1, HAX1, DHFR2, FGFBP3, DCUN1D1, RFTN1, CSNK1G1, PHYH,
TRIP13, MRFAP1, TMEM230, RBFOX3, TSPYL4, MINK1, IZUMO1R, ALG3, CSNK2B, HOMER2, SKIC2, PLPP4, EEF1E1, CDC123, SLC6A17, ESM1, MED20, CLIP1, SPOCD1, GAGE12E, NDUFAF8, FAF2, GALNT10, NUDT5, SLC35G1,
ZDHHC5, CETN2, ALDH8A1, CTIF, TOMM70, NCAM2, PIGM, TMEM80, EID1, EPN2, HCN4, SEPTIN12, GPRASP2, TMPPE, PSMC2, TMEM200A, CES2, CENPS-CORT, GRIP2, ERCC1, VDAC2, ARHGAP23, GARS1, UBP1, ZFPM1,
INTS13, EMG1, EXT1, AASDHPPT, ERVK3-1, HDDC3, RMC1, NEMP2, CMSS1, FAM222B, ERCC6L2, ISCU, NOP2, RAP1GAP2, FZD9, NUMB, DNM1L, ZNF367, ALKBH1, APMAP, CEMIP2, PIGS, GLIPR1, SECISBP2L, TAFA2,
PGM2, FBXW11, MCTP1, ZNG1B, CPLX4, TTC9C, GNG10, ABCC8, CYTL1, ABCC5, AHSA1, MANSC1, BTBD10, MYL12B, TMEM253, LDB3, GABRG1, ADGRL4, ASTN2, DOLK, TGFBRAP1, TIGAR, INO80D, SLC48A1, STOX2,
MYO5C, EDNRA, SOX6, PPIL1, TSPO2, MAGEF1, HMG20A, PCOLCE2, ARHGEF35, ITGB5, AP4E1, RGMA, SLC31A2, MYL9, SPINDOC, SDHAF2, BCAR1, PDRG1, FKBP4, FNDC3B, PLCXD2, EMC7, TUT1, FGF5, ATOSB,
TMF1, SUMF1, BLCAP, ZNF397, BLACAT1, ZNF491, TRAPPC8, MCM10, ARF4, DKK1, PSMD11, KRT86, LYSET, CD320, RRP15, MYH9, B4GALT7, SBK2, EIF2AK4, SWI5, GAPVD1, NECAP1, POMGNT2, MBNL3, TAGLN3,
FAT3, TP53BP1, NAA50, PTPRA, GATA6, TM7SF3, NDUFA9, SPAM1, IFIT2, MRPL51, TUSC2, UBE4A, COX16, TNFSF15, CHST14, RNF25, RHNO1, CORO2B, C8orf58, YBX3, SEC14L2, MYCT1, ALG2, CYB5B, ADM2,
TUBB6, KIAA0513, SCFD2, SYTL3, SNRPB2, TP53I11, WSCD1, BTBD1, SLC22A4, H2AJ, WDR6, TRIM32, RAB43, DGKI, EDN1, RALGDS, ARHGEF5, PIGY, EFCAB5, EMC3, REXO2, CD59, ODAPH, NPTN, PACSIN2,
SLC39A13, CTNND1, ZBTB4, ADPGK, PER1, RCN1, APOBEC3F, CELF1, ABTB2, YME1L1, TMEM223, LAMC1, ASB7, TJAP1, SRFBP1, FGD6, PALM2AKAP2, MMP7, CKB, COASY

Set: GSE153871 1 V 2 CYTARABINE HUMAN
Study: GSE153871
